Organism: Homo sapiens
Source: Enrichr library LINCS L1000 Chem Pert
Set type: genes differentially expressed after treatment with a drug or compound
Resource: https://clue.io/

Up-regulated or higher (37):
ACAD8 ADAM17 ALG12 ATP5F1D BRD4 CACNG4 CAPG CETN2 CHRNG COPZ1 EIF2B3 ENDOU GNAT1 GPX3 HNRNPH2 HSPH1 IFNGR1 INO80B KCTD5 KLF9 LINC01565 MELK NOX1 PC PIGV
POLR2E PPP1R14B RBPMS RGS2 RPAIN SLC5A6 SMNDC1 TANC2 TNPO2 TSKU UGCG WFDC8

Down-regulated or lower (19):
ABCE1 AMDHD2 ARHGAP35 CCNC CELSR3 CHI3L1 CHML COX7A2 CSNK2A1 CSPG4 DDX3X GABRA4 MAPKAPK2 NUS1P3 P4HA2 RECK SPAG7 TMEM267 TP53BP1

Gene set: CPC006 HA1E 6H-sb 225002-11.1
